Organism: Homo sapiens
Source: Enrichr library Gene Perturbations from GEO
Set type: genes differentially expressed after knockdown, knockout, mutation or overexpression of the named gene
Resource: http://www.ncbi.nlm.nih.gov/geo/

Up-regulated or higher (279):
AARS1 ACAT1 ACTB ACTR2 ALCAM ANPEP ANXA5 ARF1 ARHGDIB ARL6IP1 ARL6IP5 ARPC2 ARPC3 ATP1B3 ATP5F1A ATP5F1E ATP6V0D1 ATRAID AUP1 BASP1 BAZ1A BICD2 BPI BTF3 C2CD5
CCL2 CCL5 CCNA1 CCND3 CCNG1 CCNI CD164 CD302 CD63 CDK4 CDKN3 CEBPE CHFR CHI3L1 CHMP2A CHPT1 CIB1 CIRBP CMPK1 CNBP CORO1A COX6C COX8A COXFA4 CREB3L2
CTSA CYBA CYBB DAD1 DECR1 DEFA3 DHCR24 DOCK2 DYNLL1 DYNLRB1 DYNLT1 EAF2 EBNA1BP2 EDF1 EEF1B2 EEF1G EEF2 EIF3CL EIF3L EIF3M ERI2 F8A1 FAU FDPS FGR
GALNT1 GALNT7 GAPDH GBE1 GCA GFI1 GINS1 GMIP GNG5 GNPAT GOLGA8EP GRB2 GSN GTF3A GYG1 H2AZ2 H4C3 HAT1 HAUS4 HEBP1 HINT1 HLA-A HLA-B HLA-C HNRNPA1P50
HNRNPA2B1 HSD17B10 HSP90AA1 HSPH1 ID2 INSIG1 INTS13 IPO7 IRAK1 ITGB2 KPNA3 LAPTM5 LBR LGALS1 LITAF LMO2 LOC100129361 LOC642732 LOC653888 LRRFIP1 LYRM2 M6PR MDH1 MEX3C MIF
MKNK2 MNDA MORF4L1 MPC1 MRPL12 MRPL3 MRPL34 MT2A MTDH MYB MYBL2 MYL12B MYL6 NACC2 NAP1L1 NCF1 NCF4 NDUFB1 NDUFC1 NEDD8 NETO2 NIPSNAP2 NME1-NME2 NOMO2 NOP53
NPTN NSUN5 NUSAP1 NXF3 OXA1L P4HB PABPC1 PCBP1 PCNA PFN1 PGD PLEKHB2 PLP2 PNP PPP1CA PPP1CC PRDX4 PRG2 PRTN3 PSMA4 PSMB4 PSMC3 PSMC6 PSTPIP2 PYGL
QARS RAB1A RAB8A RAC2 RAD51AP1 RALBP1 RAP1A RAP2C RASSF2 RBBP7 RMI1 RNASE2 RPA3 RPL11 RPL13AP6 RPL14P1 RPL15 RPL18 RPL18A RPL21P119 RPL27AP6 RPL29P5 RPL31 RPL36 RPL36A
RPL36AL RPL37 RPL39 RPL41 RPL5 RPL6 RPL7 RPL9 RPLP0P6 RPLP1 RPN2 RPS10 RPS13 RPS15A RPS19 RPS21 RPS25 RPS27 RPS27A RPS28P4 RPS29 RPS3AP5 RPS5P8 RPS8 RPSA2
RRAGD S100A8 S100A9 S100P SDCBP SEC62 SERPINB10 SET SETP4 SF3B5 SH3BGRL3 SLBP SLC16A3 SLC25A3 SLC25A6 SLC43A3 SMC3 SNRPG SPCS1 SRM SSRP1 STRAP TAGLN2 TCIRG1 TENT5A
TESC TFRC TMBIM4 TMED10 TMED5 TMEM230 TMSB4X TNFAIP8 TNPO1 TOMM7 TOP2A TPT1 TSPO TUBA1B TUBA1C TUBA4A TUBG1 TXNDC5 TYMS TYROBP UAP1 UBC UQCR10 USP14 UXS1
VAMP8 VKORC1 XPOT YWHAQ

Down-regulated or lower (321):
STUB1, ZNF706, YBX1, S100A4, HDGF, PSMA6, GOLGA7, RPL38, PMM2, CNOT7, MGST3, NHP2, DYNC1I2, NME1, GAL, MFSD1, AK4, SLC25A5, RPL23A, YTHDF2, RNF138, CFD, CLIC1, RAB6C, SERPINB2,
ERGIC2, RAB6A, ZMIZ1, C8orf33, PDIA3, CCT4, RAP1B, MACROH2A1, CKS2, SMC1B, PPP1R14B, PSMD1, GSTP1, RPL32, MRPL15, H3-3B, TDG, PDCD4, EIF4A2, MCAM, COQ8A, SKP1, HSPA8, PAPSS1, MPO,
SARAF, PTMA, PEBP1, PARK7, U2AF1, BAG2, CFL1, COX7B, PSMA3, TARP, UBB, BZW2, ELOB, DAZAP1, ZNF207, SEC13, SUPT4H1, HSPE1, LTA4H, UBE2J1, XRCC6, IMPA2, EIF2S2, ATP6V1A, ATP5PB,
LUC7L3, CCT7, DCP2, SNRPF, PPP3CA, PHB2, PPP1R8, PSMA7, ARL8B, MANF, CSTB, RPS3A, CLNS1A, C19orf53, RPS7, LMNB1, YWHAB, RPL3, CMTM6, TRMT5, TAX1BP1, PCMT1, SAMHD1, LSM6, CEBPA,
UBE2E1, GLO1, PARP1, SORL1, MRPL9, PHF21A, DDX21, UQCRC2, MYC, TBCB, CIAO2B, PSMA1, MPHOSPH6, SNX3, EIF1, SLIRP, PTTG1, RPL24, RTCA, DENND10, CSNK1A1, CALM2, RPL34P27, SUPV3L1, ERH,
RGS19, ANKRD27, IMPDH2, RPL4, NCOA4, ADI1, FTL, NDUFAF4, RPS12, UTP6, MTCH1, CDC20, NDUFS1, CCT3, UBE2Z, RBPJ, RHOA, ODC1, LPXN, NOP56, BAG5, DNTTIP2, LOC728672, TMA7, PAPOLA,
RPL12, ENOPH1, METTL9, HMGN1, PDCD6IP, LASP1, EIF3H, TRIM69, ERP29, SNRPD2, SRSF2, HNRNPA3, PSMG2, FAM3C, GSTO1, UBE2NL, PRDX1, NDUFS5, SNRPD3, CANX, PPIA, H3P6, WEE1, SNRPE, TOP1,
IARS1, ELAVL1, SPCS2, IRF8, HMGN2, SEC61G, RPS27L, MORF4L2, EIF4H, SLC39A14, CENPU, MTHFD2, GET1, SF3A3, DLSTP1, SSBP1, ATP6V1G1, PSMA5, LOC730107, ZNF106, CD53, PRDX6, BOLA2, ADAR, FBL,
GLUD1, EIF2S3, PPIH, PABPC3, DDX1, SFPQ, HMGB2, HNRNPR, SNRNP25, SOD1, DNAJC2, NDUFAB1, RPL26L1, OXSR1, DRG1, EEF1DP1, CYCS, RPL17, VIM, MRPL18, AGPAT5, GCLM, KHDRBS1, SRSF3, FNTA,
VDAC2, TRAPPC2L, CAP1, LOC643287, PSMA2, CTBP2, DNAJC12, CES1, ALG5, RBM47, RPS4X, NCBP2, TPI1, RPS24, SLC39A6, TAF15, C3AR1, UBE2N, ENY2, MTCH2, DCTN6, RPL13A, TOMM20, DENND5A, SMCHD1,
CST7, NEIL3, ZWINT, UQCRFS1, VPS26A, SELENOT, LDHA, RBMX, PACSIN2, PFDN2, NDUFB3, NDUFS6, NUCLEOLIN, LSM1, COX7C, H3P16, CTSG, RCC1, HSPA5, PMAIP1, PFDN6, TOP2B, LOC728900, SSR1, RPL8,
XAGE3, LYRM1, ASS1, SRRM1, NDUFV2, VAPA, SPHAR, TMBIM6, NDUFB4, RPL3P7, MLEC, TUFM, MRPS34, SUB1, ABCE1, WDR83OS, TMEM123, ACTG1, DBF4, PTMAP8, RARS1, GSK3B, SINHCAF, HNRNPD, REXO2,
PTBP1, TRMT112, POLR2J, PPIF, GYPC, B2M, HDAC1, POLR2L, RAN, RPL27, PRMT1, NDUFC2, KHDC4, BRD3, NUCKS1, ATP5F1C, STK26, SUMO2P3, UBL5, APEX1, PLAC8

Gene list: GSK3B KD human GSE35200 sample 206
Study: GSE35200
